Organism: Homo sapiens
Source: Enrichr library LINCS L1000 Chem Pert Consensus Sigs
Set type: genes differentially expressed after treatment with a drug or compound
Resource: https://maayanlab.cloud/sigcom-lincs/#/Download

Up-regulated or higher (246):
ZWINT, PRIM1, WNT5B, UST, DNTTIP2, PEG3, MSL2, CTPS1, PTGIS, JMJD6, MPRIP, NUP85, WEE1, CTSE, DHRS2, HEPH, HAMP, FLNC, UMPS, ARHGAP5, CD1B, SSBP2, CCDC86, RNASE6, ARMCX2,
BNC2, ESF1, ARHGAP6, MYH10, ZBTB10, TMEM131L, KCNJ16, NAV3, SAMSN1, ZNF91, SLN, OGFOD1, TMEM255A, CAMP, TEX30, RAD23B, HES1, RSL1D1, ANGPT2, ARHGDIB, CDK6, HMGB2, CHST2, PHKA1, PFKP,
NIP7, CACNA1A, MAK16, WDR3, HNRNPH3, SPRY2, KPNA2, PMPCA, COL6A1, PUDP, FOXD1, RRS1, ABAT, HNRNPH1, P2RX5, TAOK3, PACSIN3, CEBPZ, WDR74, ZNF177, ITGAM, IL2RG, BGN, ADAT1, SH3TC1,
RFWD3, DDX21, STAC, PPFIBP2, EXOSC4, PDE4A, HOPX, DLC1, ZFPM2, TERF2, LTBP1, CDCA4, PWP1, CCNE2, ANKRD11, SCD5, PTPRN2, EFNB2, DNMT1, MGP, PTPN7, KIF5B, PLBD1, CDCP1, RRM2,
TFDP2, CSGALNACT1, STAG3, BPI, CD1E, RNASE3, EIF5A, EEF1A2, ANKRD49, ZEB1, BEX4, RCAN2, PNN, MRPL17, ARG1, PRUNE2, AEBP1, FAM111A, DEFA4, HMGN3, PAN2, TOPBP1, PPP1R9A, ORM1, PLS3,
PPIG, RAMP1, NRIP3, TOP2A, REEP1, FILIP1L, LDHB, MXRA8, APOLD1, PLCL1, NEFH, SCG2, RRP8, ALG8, TSPYL5, IPO13, BEX1, LRRFIP1, NPTX1, EGR2, RAG1, MMP12, SLC3A1, NCAM1, LOXL2,
NDN, ZNF136, PHLDA1, CHI3L2, SULF1, ZBED5, PDGFC, UBE2C, SLA, METAP2, FBXL12, POLR1E, TDO2, RAP1GDS1, CD53, TMPO, CD40, POSTN, RGS4, TF, IGFBP5, RTN2, ITGAE, APOA2, RANBP6,
SPRED2, CCND2, PTGER3, COL5A2, CPE, WASHC4, CSRP2, KLF7, LTF, ACOX2, CD38, ZNF586, EIF5B, BAG5, MCM2, RHOBTB3, CDKN2C, FEN1, EHD3, EIF1AX, EDNRA, RUFY3, EEF1AKMT3, RCBTB2, ARHGAP29,
MMP8, PVALB, SPINK1, MXRA5, TYMS, GOLIM4, FJX1, HNRNPU, PGBD5, PSD3, PBX3, TMEM176B, MAPK1IP1L, INSR, FAIM2, SRPX2, PLK1, OSBPL3, NAA15, CEACAM8, CDC5L, GSE1, MED17, NID2, ID1,
ATF5, MMP9, ID3, MRPL19, CDK1, CDR2L, AHNAK2, SNX10, STUB1, URB2, SULT1C2, CD1A, LEF1, HMBS, TSPAN5, GPSM2, SLC7A5, USP47, POLR1C, CENPU, GSTM3

Down-regulated or lower (249):
P4HB, LITAF, TPSB2, CELSR2, SSR4, TOX3, KRT6A, KLF4, AKR1B1, WFDC2, INSIG1, SAMHD1, PLSCR3, TGFBR2, SLC7A11, AUTS2, TMEM259, RNASE1, SLC39A6, TPSAB1, KRT81, KLRK1, TENT5A, CSRP1, GDI1,
SLC44A4, AKR1B10, EPHX1, CUTA, RARRES1, SLC15A2, AGTR1, FBLN1, NEU1, FCGRT, TRIM16, FKBP11, NPC2, TNFSF10, CDK2AP2, JCHAIN, ERG28, BID, ABHD4, MSMO1, UBE2E3, DNAJB1, RORA, RAB32, HLA-DMA,
ALDOC, EYA2, ALCAM, FABP4, GPD1L, PUF60, MAGED1, FADS2, HAT1, ZBTB18, DHCR7, ERGIC3, SQLE, CSTA, MGST3, AQP3, ARID1A, ALDH3A2, SRC, CST3, YWHAB, GSTA4, SMPDL3A, CTSC, G6PD,
SDCBP, B4GALT5, SNX11, HERPUD1, POR, KRT7, ISG20, CHRDL1, GNB2, AKR1C2, SCD, FCER1A, SCAND1, SCML1, GLA, BNIP3, DAD1, SEMA3B, ASNS, EIF5, RPS4Y1, CYB5A, TGFBR3, KRT5, SLC25A1,
WDTC1, CLEC2B, RNF130, ZNF277, APOD, KRT17, LHFPL6, ASPH, ANXA5, DDIT4, PPA1, NSDHL, PTPN4, SCGB1A1, GNG11, IFNGR1, RAP2A, NOTCH2NLA, SELENOP, CREG1, PTGS2, ATP6AP1, ALDH1A1, MICA, LAPTM4B,
DHCR24, PCK1, NRGN, FBN2, DMTF1, NDUFA3, SETD5, SAT1, ZNF185, PLAC8, NQO2, AKR1C1, PDGFD, OPN3, NSG1, TFPI2, TUBA1A, TSPAN3, SLC6A8, NT5DC2, LY6E, EDEM2, SLC1A1, STAB1, GPX2,
CALML5, CALR, SOX17, CLIC4, CFD, GPR137B, PDIA6, MCOLN1, GRN, LIPA, MANF, PIP, PRDX1, GGH, LSS, PDIA4, IMPA2, FASN, ADH1B, KLHL21, COL4A5, FBXO11, EHF, EIF1AY, CDKN1C,
DLX5, WIF1, GABRP, GNAS, SREBF1, CANX, GDE1, PRKCZ, NUP210, CETN2, RTL8C, MUC5B, TP63, ELP1, CD14, SCGB2A1, IFI27, KDM5D, CD36, FOXG1, TSPAN4, DCLK1, SLC47A1, WIPI1, MAP7,
EEF1D, SCGB2A2, PKP2, PLAT, DSTN, SLC39A8, SRPX, IGFBP2, FUCA1, UCHL1, HBB, NDFIP1, ST6GALNAC2, SCGB1D2, SCNN1A, FZD6, ATP6V0E2, TNFRSF1A, TGFBI, KRT14, COL7A1, MYH11, KLHL24, PTHLH, PLPP2,
RPL36, S100A8, BASP1, CAVIN2, BCAM, CPA3, SLC25A13, COPS7A, PLA2G15, ALDH3A1, HIGD2A, PAPSS1, CAPN2, NEDD9, APBB2, HSD17B7, RABAC1, TPD52, DNAJB9, TRAM1, PGD, AKR1C3, CLMN, CXCL1

Gene set: Hippeastrine
